Gene set: CPC012 NPC 24H-BRD-K68202742 (trichostatin a)-10.0
Species: Homo sapiens
Database: Enrichr library LINCS L1000 Chem Pert
Set type: genes differentially expressed after treatment with a drug or compound
Resource: https://clue.io/

Up-regulated or higher (179):
ABHD2, ACAT2, ADAM17, ADAM3A, ADARB1, ADCY9, ADIPOR1, ADM, AFF1, AKAP9, AKR1C2, ALDH7A1, ALG8, ALMS1, ALOX5AP, ANO1, ANO2, ARFGAP1, ARHGAP29, ARL4C, ASB4, ATP6V0E1, AURKA, AZGP1, BAP1,
BHMT2, BMP15, BTF3P11, BUB1, BZW1, C11orf71, C1QA, C1QB, C9ORF38, CA5BP1, CACNA1D, CACNB2, CALM1, CASKIN2, CCDC33, CCDC59, CCKBR, CCT6A, CD163, CD44, CD58, CD86, CDK10, CDK13, CDK5R1,
CDKN2A, CDYL, CHCHD7, CHIT1, CHMP6, CIB2, CLEC16A, CLP1, CLSTN1, CMPK1, COPZ2, CPED1, CPNE3, CREBL2, CRIM1, CTSD, CTSS, CYP11B1, DCUN1D4, DDX27, DHRS12, DLEC1, DLGAP4, DMWD, DNAJC7,
DNMT3L, DPM2, DR1, DRD1, ECEL1, EDA2R, ELP4, EMG1, EPHA3, EPOR, EPS8L1, ERC2-IT1, ERG, EXOC7, FAM53C, FBXO24, FCER1G, FKBP1B, FRS2, FUS, GHR, GLP2R, GNAQ, GOLGA1, GRB10,
GRN, GSTA4, GTSE1, H2AX, HESX1, HGF, HMCES, HMGCR, HMOX2, HPRT1, HSPH1, IFI16, IGHM, IL6ST, INPP1, ITGA7, ITGA8, KCTD14, KDM5A, LAP3, MAP3K4, MBOAT7, MELK, MIF, MINDY1,
MTF2, MYDGF, NFIB, NFKB2, NOL3, NPEPL1, NPY, PAX8, PIK3CA, PIK3R3, PKLR, PLEKHM1, PLXNA1, PLXND1, PRCP, PRX, PSME2, RAB11B, RASA1, RASGRF1, REEP4, RETREG2, REX1BD, RFPL2, RGS5,
RIPOR1, RPA1, RPL18, RREB1, SCP2, SGCB, SLC14A2, SLC25A14, SLC3A2, SLC5A6, SMC1A, SOX11, SPINK2, SQOR, STUM, TCP10L3, TFCP2, TOR1A, VCAM1, WNT7A, WSB2, ZNF586, ZNF813, ZNF814, ZNF816,
ZNF821, ZNF83, ZNF862, ZNF91

Down-regulated or lower (206):
AASDHPPT, ABCE1, ABI2, ABL2, ACSL5, ACTR2, ACTR5, ADAM28, ADARB1, ADCK2, AGER, AICDA, AJAP1, AKIRIN2-AS1, AKT1, ALDH1A3, ALPL, ALX3, AMOT, ANAPC5, APOBEC3G, APRT, ARHGAP32, ARHGAP33, ARID4B,
ATP6V0C, ATP8B2, ATRAID, ATRX, B3GALT1, BAZ2A, BCLAF1, BHLHE40, BICD2, BLCAP, BMP4, BRF2, C1orf21, C1orf56, CACYBP, CAD, CALU, CALY, CAMK2G, CAND1, CAND2, CBFA2T2, CCDC81, CCL17, CCNP,
CD207, CDC25B, CDC27, CDC42BPA, CDHR1, CDKN2D, CEP76, CFLAR, CHD7, CHMP2B, CHRNA4, CIRBP, CLCA1, CLCNKB, CLEC7A, CLINT1, CLOCK, CLTB, CMAS, CNOT6, CNPY2, COBLL1, COCH, COL10A1, COL11A1,
COL16A1, COPE, COPS2, COX7C, CPSF7, CREB1, CRHR2, CRIPT, CRISP3, CRK, CROCCP3, CRY2, CRYBB1, CRYZ, CTSB, CYFIP2, CYP1A1, CYP2A7P1, DEFB1, DFFB, DMC1, DNAJC9, DTNA, EAF2, ECPAS,
EIF1AX, EIF3G, EIF5A, ELAC2, EPAS1, EPS8L3, ERLIN1, ETAA1, EYA2, FAM13A, FBLN1, FBXW4, FOXD2, FOXM1, FRMPD4, GABRR2, GAPDH, GATA1, GCNT1, GFPT1, GNB5, GPR137, GRK3, GYG2, H2BC12,
HAX1, HBB, HCFC2, HDAC6, HIC2, HLA-DQB1, HNRNPA3, HNRNPL, HTR3A, ID3, ID4, IDH3G, IFRD1, IGF1R, IL12A, ILK, ITGA2, KCNA6, KIAA0319L, KIF1C, KIF20B, KIFBP, KNG1, KNL1, KRT19P2,
LBR, MEST, METRN, MFNG, MSH6, MTFR1, MVB12B, MYO1F, NAV2, NOC2L, NOS2, NOX4, NPAS2, NPR2, NPR3, NR2F6, NRIP3, NRXN3, NTRK2, NTRK3, OGFRL1, OR7C1, PCLAF, PIGB, POP4,
POU3F2, PPFIBP2, PPIA, PPWD1, PRDX2, PRKCI, PSRC1, PUF60, QKI, RAB14, RIMBP2, RITA1, RPL39L, RUVBL1, SHB, SRC, STAMBP, TALDO1, TANC2, TCF12, TIMP3, TMCO1, TOP2A, TPD52L2, TSEN2,
TSSK2, TWF2, UBE3B, YRDC, ZNF132, ZNF407
